Gene set: CPC006 PC3 6H-sid 26681509-88.8
Species: Homo sapiens
Database: Enrichr library LINCS L1000 Chem Pert
Set type: genes differentially expressed after treatment with a drug or compound
Resource: https://clue.io/

Up-regulated or higher (46):
DNAH3, SNCA, CDHR1, POLD4, CLEC4A, TNFRSF11B, ARRB2, CD7, DRD2, ASGR2, APOE, S100A13, BBS4, CEP83, CRY2, DBP, NOTCH1, PTBP2, JUN, ERLIN1, ADCY2, CAPN1, DYNC2LI1, MNAT1, RAC2,
KIF5C, BCKDK, DECR1, C2CD5, ATP6V0C, CRBN, CEP76, ADH5, PTK2B, ACOX3, CDH3, ATP1A1, UBQLN2, AMPD2, GBE1, LMO4, DKC1, ASRGL1, MAIP1, UBE2C, BCL10

Down-regulated or lower (42):
ACSBG1, AKAP13, AKR1C1, ALDH7A1, AMACR, APMAP, AURKA, BCAT1, BZW1, CACNB1, CDK5RAP3, COMMD8, COPZ1, DSN1, DTNA, FKBP14, GATA3, HAVCR1, HLA-DMA, HLA-DRA, INTS3, ITIH4, KCNJ12, LDAH, LINC01565,
MAPKAPK2, MBD2, MTCL1, NTRK2, NUS1P3, PHC1, PPWD1, RECK, SMYD3, SPAG7, TMEM230, ZNF821, ZNF83, ZNF862, ZSCAN18, ZSCAN5A, ZWILCH
